# PTEN KD human GSE7562 sample 126

Organism: Homo sapiens
Source: Enrichr library Gene Perturbations from GEO
Set type: genes differentially expressed after knockdown, knockout, mutation or overexpression of the named gene
Resource: http://www.ncbi.nlm.nih.gov/geo/

Up-regulated or higher (329):
AARS1, ABCD3, ABCG2, ABRACL, ACADM, ADD3, ADI1, ADM, AGL, AGPS, AHCYL1, AKR1C2, ALDH3A2, ANLN, ANP32B, ANXA4, ARHGAP29, ARPC3, ASS1, ATP1A1, ATP1B1, ATP5F1B, ATP5F1C, ATP5MC2, ATP5ME,
ATP5MG, ATP5MJ, ATP5PB, ATP6V0D1, ATP6V1A, BCAP31, BCAR3, BCAS2, BEX3, BOLA3, BST2, BTN3A2, C1QBP, CA2, CAMK2N1, CAPZA1, CCNG1, CCT6A, CD24, CD47, CDC7, CDH1, CDK2AP1, CDKN1B, CDKN2C,
CETN3, CFAP20, CHCHD1, CHCHD10, CHCHD2, CHMP5, CHTF8, CIAO2B, CKLF, CLEC2B, CNN3, COPS3, COX5B, COX7A2, CREG1, CRYBG1, CSDE1, CSRP2, CSTA, CTSV, DBI, DDIT4, DDT, DDX47, DDX60,
DEK, DERA, DHFR, DLD, DLGAP5, DNTTIP2, DPH5, DR1, DRAM2, DSG2, DSP, DTX3L, DYNC1I2, DYNLL1, ECHS1, ECI2, EEF1A2, EEF2, EFEMP1, EIF3E, EIF4A1, EIF5A, EPS8, ERMP1, EXTL2,
F3, FH, FNBP1L, FOXQ1, FTH1P5, GABARAP, GABARAPL2, GBP1, GBP3, GCLM, GLMN, GLUL, GMNN, GNAI3, GNG10, GNG5, GPR87, GPSM2, GPX4, GPX8, GTF2B, GTF2IP1, H2AC6, H2BC12, H4C3,
HACD2, HADHB, HAT1, HCAR3, HDGF, HEBP1, HENMT1, HERC5, HERPUD1, HLTF, HMGB2, HMGN3, HMMR, HNRNPH1, HSP90AA1, HSPA1A, HSPA1B, HSPA2, IARS1, ID1, ID3, IFI16, IFI27, IFI44, IFIT1,
IFIT2, IFIT3, IFITM1, IGFBP7, IL20RB, INHBB, IRF9, ISG15, ITGAE, JTB, KIF20A, KRT15, KRT5, KTN1, KYAT3, LAMP1, LAMP3, LAMTOR5, LCN2, LDHB, LGALS3, LIPA, LMNB1, LNCAROD, LOC100129361,
LOC100505584, LOC100508342, LOC728825, LRRC8D, LY6D, LY6E, MARCKS, MATN2, MELK, MEST, MMADHC, MORF4, MRFAP1, MRPL33, MRPS17, MRPS22, MSRB1, MT1E, MT1H, MT1HL1, MT1X, MT2A, MTF2, MX1, NAE1,
NARS1, NCAPG, NCOA4, NDRG1, NDUFA13, NDUFA8, NHP2, NIPSNAP2, NMI, NOL7, NQO1, NRAS, NSA2, NUCKS1, NUTF2, NXN, OASL, OSBPL9, PAPOLA, PARP9, PBK, PCBP1, PDCD10, PDLIM1, PFN1,
PFN2, PHGDH, PIR, PLK2, PLS3, PLSCR1, POP5, POT1, PPA1, PRIM1, PRSS21, PRTFDC1, PSAT1, PSMA5, PSMA6, PSMB6, PSMD10, PSME2, PSPH, PSRC1, PTGES, PTGFRN, PTTG1, RAP1A, RFC4,
RHOC, RNASEK, RPA1, RPL26, RPL36, RPL36AL, RPL5, RPL6, RPS14P3, RPS27L, RPS5, RRM2, RSAD2, RTCA, RTP4, RTRAF, RUMY4, S100A11, S100A14, S100A6, SAMD9, SARS1, SEC22B, SLC16A1, SLC35A3,
SLC38A2, SLC3A2, SLC71A1, SLC7A5, SLCO1B3, SNHG29, SNRPD3, SNX7, SRP9, STK24, STRAP, SUMF2, SYPL1, TATDN1, TAX1BP3, TBCA, TCEAL9, TDP2, TIMMDC1, TM9SF2, TMEM106C, TMEM123, TMEM14A, TMEM14B, TMEM14C,
TMEM167B, TNFSF10, TRIM16, TRIM28, TSPAN13, TTK, TUSC1, TXNDC17, TXNDC5, TXNIP, UBA2, UBB, UBE2G1, UBE2M, UCA1, UCHL3, UFD1, UPP1, UQCR10, VAV3, VDAC3, VOPP1, VRK1, WARS1, WDR3,
WDR47, WDR77, YWHAE, ZNF326

Down-regulated or lower (271):
EIF6, RPS21, BLCAP, RPS6KA3, RPL27, NDUFS6, FDFT1, PTRH2, PSMC3, EBPL, RPSA, TMED10, ZMPSTE24, SAP18, AMIGO2, CAT, ATP6V0B, DDOST, STIP1, TMSB4X, ODC1, YBX1, SLC25A32, LAMC2, GNL3,
OSTC, LBR, RCN1, CAP1, PRNP, RPS20, CCND1, NAT10, SOD1, FKBP1A, FADD, HSD17B10, DYNLT1, AHSA1, STRA13, ARPC2, RPL30, SFN, TOMM34, CD59, PRPS2, ALYREF, KRT6B, B2M, MRPL16,
DKC1, MRPL36, AURKA, ACTB, PHB1, TPD52L2, RPS3A, HLA-DRB5, HACD3, CD74, SMS, EBNA1BP2, ACOT9, RCC2, NSMCE1, ATIC, TPT1, HCCS, PARK7, HNRNPDL, SSR4, ENO1, SLIRP, UXT, SNHG19,
TUBA4A, HLA-E, EIF3CL, LCP1, SERPINB5, SRXN1, RPL36A, GDE1, RPL11, PTMAP5, TSR2, AKR1B1, SRSF2, TOMM6, TMX2, EBP, TUBB3, DDX21, WDR12, PRSS3, NAA20, TIMP1, CTTN, TCP1, MRTO4,
DCAF6, RPL23A, SLC25A6, NMB, RPL34, PSMA1, EIF3I, FTSJ1, PPP1CC, FTL, RPL12, ITGA6, PSMB3, FAU, DCTPP1, SNHG6, FST, HSPH1, PDIA3, SNHG16, KRT81, SNRPD1, SRM, RPL7L1, MT-ND2,
EZR, RPL39, KRT13, S100A2, MT-CO2, MRPS23, NDUFS5, PPIF, VPS25, SNX5, TUBB6, MSMO1, ELOC, ITPA, UBE2E3, YWHAB, PSME3, LSM7, HSPE1, CD44, NDUFV2, PDHA1, ITGAV, ACTN1, TRMT112,
MT-CO1, ERH, GSTP1, LDHA, SNRPB, DANCR, ZNF593, IGFBP6, YWHAZ, NOP56, SEC11A, PAICS, AHCY, CFL1, EIF3J, RBMX, SLC43A3, ADIRF, CCT3, PTP4A2, PPIB, POLR1D, RRS1, HLA-DRA, NMU,
RPS17, EMC4, KRT18, PSMG2, TACSTD2, MAPK6, JPT1, DKK1, TNFRSF21, SNHG1, MAD2L1, CD81, AFG3L2, HLA-C, SNHG8, PTDSS1, NCBP2, RPL4, HSPB1, RPL21, MRPL11, ABCE1, PYCARD, RPL22, FABP5,
EIF3B, HLA-F, COX6C, RBM3, LAMB3, IMP3, FOSL1, ADGRF1, EIF2B2, IRAK1, PRDX1, PLP2, CBR1, TMSB10, ALDH1A3, ALCAM, NME1-NME2, POLR1C, TUBB4B, NDUFB11, NOP10, RPL19, GJB6, HLA-A, MIR1244-3,
TOMM20, FGFBP1, CRLF3, DYNLT3, MALL, RPL32, SRSF6, ANXA2P2, P4HB, HLA-DRB1, GJB2, PPFIA1, KRT17, CCDC47, RAB5IF, HLA-DPA1, TRIP13, HLA-B, SRP14, IGFBP3, HLA-G, EMG1, PTENP1, COX16, SERPINB2,
RBBP7, CPNE1, PTMA, LGALS3BP, NETO2, H3-3B, NLRP2, NUCLEOLIN, PRDX4, UQCRH, NME1, NELFCD, SH3BGRL, ATP6AP2, SELENOS, KDELR2, IER3, EGFR, GLA, DCTD, ANXA8

Study: GSE7562
